# BRD-K07888196_-666_HEPG2_6.0_h_10.0_um

Organism: Homo sapiens
Source: Harmonizome dataset LINCS L1000 CMAP Signatures of Differentially Expressed Genes for Small Molecules
Set type: small molecule perturbation
Association: gene-small molecule associations by differential expression of gene following small molecule perturbation
Measurement: gene expression by L1000 assay

Increased expression (30):
- MTUS1 (microtubule associated scaffold protein 1)
- AEBP1 (AE binding protein 1)
- MFAP5 (microfibril associated protein 5)
- PLAU (plasminogen activator, urokinase)
- 1060P11.3
- H1-0 (H1.0 linker histone)
- GPM6B (glycoprotein M6B)
- SATB1 (SATB homeobox 1)
- LUM (lumican)
- SLC75A1 (solute carrier family 75 member 1)
- TENT5A (terminal nucleotidyltransferase 5A)
- AQP1 (aquaporin 1 (Colton blood group))
- CXCL5 (C-X-C motif chemokine ligand 5)
- ZNF586 (zinc finger protein 586)
- SERPINB9 (serpin family B member 9)
- FBP1 (fructose-bisphosphatase 1)
- CCN2 (cellular communication network factor 2)
- MAP7 (microtubule associated protein 7)
- MAN1A1 (mannosidase alpha class 1A member 1)
- CLIC4 (CLIC family member 4)
- ATP1B1 (ATPase Na+/K+ transporting subunit beta 1)
- AGR2 (anterior gradient 2, protein disulphide isomerase family member)
- ELF5 (E74 like ETS transcription factor 5)
- SLC19A2 (solute carrier family 19 member 2)
- CXCL1 (C-X-C motif chemokine ligand 1)
- SLC27A3 (solute carrier family 27 member 3)
- LTF (lactotransferrin)
- TCIM (transcriptional and immune response regulator)
- NTS (neurotensin)
- SNX11 (sorting nexin 11)

Decreased expression (37):
- IFT57 (intraflagellar transport 57)
- EREG (epiregulin)
- CHST15 (carbohydrate sulfotransferase 15)
- IGFBP5 (insulin like growth factor binding protein 5)
- MDK (midkine)
- SCGB2A1 (secretoglobin family 2A member 1)
- CHI3L1 (chitinase 3 like 1)
- CD36 (CD36 molecule (CD36 blood group))
- DKK3 (dickkopf Wnt signaling pathway inhibitor 3)
- XIST (X inactive specific transcript)
- RNASE1 (ribonuclease A family member 1, pancreatic)
- SYT1 (synaptotagmin 1)
- KANK1 (KN motif and ankyrin repeat domains 1)
- LOC100505650
- CES1 (carboxylesterase 1)
- FHL1 (four and a half LIM domains 1)
- KRT23 (keratin 23)
- ERAP2 (endoplasmic reticulum aminopeptidase 2)
- STK10 (serine/threonine kinase 10)
- TPBG (trophoblast glycoprotein)
- S100A6 (S100 calcium binding protein A6)
- CDC42EP3 (CDC42 effector protein 3)
- TPD52L1 (TPD52 like 1)
- SCARB2 (scavenger receptor class B member 2)
- CASP6 (caspase 6)
- PLCB1 (phospholipase C beta 1)
- SRGN (serglycin)
- PDP1 (pyruvate dehydrogenase phosphatase catalytic subunit 1)
- EMP2 (epithelial membrane protein 2)
- S100A8 (S100 calcium binding protein A8)
- ADIRF (adipogenesis regulatory factor)
- NEB (nebulin)
- LPL (lipoprotein lipase)
- TLR4 (toll like receptor 4)
- THY1 (Thy-1 cell surface antigen)
- CAST (calpastatin)
- PDGFC (platelet derived growth factor C)
